Genes Up-Regulated In Secretory Ependymal Cells Of R6/2 Vs WT PMID32681824
Mus musculus, Enrichr library HDSigDB Mouse 2021

Study: PMID:32681824
Set type: gene signatures collected for Huntington's disease research
Resource: https://www.hdinhd.org/

Genes (328):
Cadm2 Hook3 Pdzrn4 Efna5 Ttr Kalrn Col8a1 Cramp1 Prickle1 Lyst St3gal5 Ophn1 Ccdc191 Nsmce2 Phldb2 Phf14 Stag1 Sgcz Phc3 Srrm2 Kansl1 Robo1 Pias1 Pwwp2a Cdkal1
Ccar1 Fgf14 Oxct1 Naaladl2 Rnf152 Col9a3 Pfkp Plekha7 Thada Birc6 Kpna1 Maob Rere Palmd Lgi1 Smc6 Tmem237 Wwtr1 Thyn1 Plcl1 Ncoa6 Thrb Aff2 Wdr20 Prkg1
Kcnh1 Mef2a Dock9 Tenm2 Rpgrip1l Cdc14b Arid5b Nbea Ccdc136 Vps13a Zfand3 Tulp3 Lrfn5 Pcbp3 Nrxn3 Ctnnd2 Cst3 Fam110b Exoc6b Rtn4 Cntnap2 Kctd8 Chd4 Bcl2l1 Gpatch8
Tenm3 Gas6 Wac Nfasc Rabgap1l Serinc1 Ralyl Otud7b Akap13 Luzp1 Cnot4 Grid2 Ddhd1 Slit2 Larp1b Syne2 Cachd1 Adgrb3 Slc25a36 Cep350 Btbd9 Pcmtd1 Pam Robo2 Wwox
Fsd1l Gpc6 Ccser1 Nbeal1 Eif4g3 Exoc4 Thoc2l Btbd10 Ttc3 Ptprd Nfia Nkain2 Caprin1 Pcdh7 Npepps Brd1 Meis2 Cdc42bpa Senp7 Ccdc141 Zcchc7 Mcu Pdzrn3 Ldlrad4 Il1rapl1
Srek1 Dapk1 Acaca Rbm39 Dlg2 Abhd18 Col4a5 Syne1 Sox5 Tmsb4x Adar Kpna4 Zmym2 Zfhx4 Bsg Trps1 Gria2 Rora Lrrc4c Ptprk Phactr2 Aig1 Cobll1 Ifi27l2b Rock1
Slc2a12 Pbx3 Nsd1 Colec12 Strn3 Ralgapa1 Plxdc2 Esrrg Herc1 Ubr5 Nrg3 Hnrnpu Dlgap4 Itsn2 Dgki Gas7 Usp34 Lrrtm4 Arl15 Sec22a Dync2h1 Large1 Klf12 Slc25a12 Tpd52l1
Ppm1e Hspa8 Pdgfd Bbs9 Maml2 Rims2 Gpm6a Glis3 Fbxl17 Sesn1 Celf2 Sik3 Numb Diaph2 Tdrd3 Atad2b Rufy3 Etfa Fmnl2 Brinp1 Ntrk2 Lrp1b Sorbs2 Prdm16 Pcdh9
Ddx6 Nipbl Ano6 Traf3 Pum1 Syt14 Stk39 Apoe Tmcc1 Mdga2 Arih1 Rb1cc1 Arhgap18 Phlpp1 Sf3b1 Kcnip4 Smg1 Aak1 Rgl1 Nrxn1 Nxn Spef2 Stx16 Chchd3 Grm8
Nfib Tenm4 Actb Rtn1 Rsu1 Gramd1b Pds5b Ror1 Htr2c Erbb4 Ankrd17 Stau2 Uba3 Uty Kmt2c Unc13b Whrn Dlg4 Prkca Thsd7a Nol4 Acacb Zc3h15 Rbfox1 Ncam2
L3mbtl3 Tcf7l2 Cacnb4 Fndc3a Pbrm1 Gapvd1 Srpk2 Nr2c2 Znrf3 Fras1 Ncor1 Apbb2 Camk2d Mycbp2 Mon2 Abca4 Sppl3 Kcnd2 Syt1 Gab1 Mbnl1 Mitf Pitpnc1 Ptprm Trpm3
Pacrg Csnk1g1 Stox2 Kat2b Spata13 Spag16 Plscr4 Phf3 Zbtb20 Clasp2 Samd12 Arhgef12 Susd6 Sltm Atp2b2 Tspan9 Msi2 Cyb5b Phf21a Tasp1 Ext1 Ctnna2 Tox Grb14 Ash1l
Myo1e Oca2 Fhit Top1 Cpe Mbnl2 Lsamp Usp32 Pnisr Oxr1 Paxbp1 Nt5c2 Mllt10 Elovl6 Ppp6r3 Epha7 Hpcal1 Tra2a Cacna2d1 Myo10 Nktr Trio Taf15 Asxl1 App
Zzz3 Agbl4 Ankrd12
